Organism: Homo sapiens
Source: BioGRID ORCS
Library: Human CRISPR Library v.1.1 (CRISPRn, knockout, Cas9)
Format: Pool, negative selection
Genes scored: 17995
Analysis: BAGEL
Hit criterion: Score.1 (Bayes Factor) > 0.0
Study: Behan FM (2019), PMID 30971826

Hits (1491):
UBA52 SRSF3 SNRPE RSL24D1 RPS29 RPS28 RPS14 RPS12 RPL7 RPL6 RPL5 RPL37A RPL34 RPL32 RPL3 RPL18A RPL15 RPA3 RGPD6 PSMB3 PRELID1 PRAMEF6 PPWD1 PLK4 NPIPA5
SNU13 KIF23 HSPD1 FAM86B1 DHFR DHDDS DDX56 CDC27 SPOUT1 BCL2L2-PABPN1 ABCE1 VCY UBL5 EEF2 RPL30 RPL8 RPL17 RPS11 SF3B5 BIRC5 POLD1 MED6 ATP6V0C PUF60 IARS1
PRPF38A THOC2 SNRPD3 RAN RPS16 POLR2A IMP3 PSMA6 LSM3 SF3B6 ESPL1 RPL19 HNRNPL PDS5A RPS7 RPS23 DARS1 SARS1 XAB2 RPS19 GPN2 UBE2I WEE1 PHB2 MAD2L1
PLK1 SRP19 SPC24 DHX9 PSMG4 MDN1 RPAP1 ERCC3 SNRPD1 HSPA9 RPL21 UBTF YRDC SNRPA1 SF3B3 RPS20 AARS1 ORC6 PSMA3 SNRPF WDR43 RPL13 MRPS21 PFDN6 KIF11
HMGCS1 RPL31 PHB1 CDT1 LYRM4 RPL27A COPS5 RUVBL2 SRP54 CSE1L RCC1 RPL11 MAK16 RPL23 DTL SRSF2 SF1 RPS15 LRR1 LSM7 PSMA2 RPL36A TAF1B LCE1E H2BC3
DKC1 CDC16 HSPE1 CDK4 SNRNP25 POLR2F RPS15A EIF4E RPL36 ATP6V0D1 PCYT1A POTEM NAA50 NDUFC2-KCTD14 NARS1 SMU1 RPS8 TUBGCP4 ATP5F1A CIAO3 EIF2B5 SPC25 POP1 RPLP1 TOP2A
POLR2C HNRNPK YARS1 AURKB RPS3 PAK1IP1 TRNT1 VPS28 SF3A3 RFC5 KAT8 GTPBP4 ATP5F1D TBC1D3F PCNA CDK9 COPB2 PRELID3B DMAP1 USP17L5 PPP4C SS18L2 PRPF19 SNRPG CDC7
USP7 RPF2 CCT8 NCBP2 NCAPG2 TIMM17A PSMD11 RACGAP1 POLR2B EIF1AX RBMX HSPA8 WRN RAD51C TONSL SLC25A3 LONP1 WDR18 RPL24 RPS21 ACTR10 INTS11 CPSF3 EIF3F OGDH
CCNK USP39 PPIL2 RPL13A ACTR1A COPB1 TYMS NUS1 H2BC15 EIF6 NOP58 NCBP1 SRSF7 YBX1 ERH GPX4 TMA7 PCID2 MRPL34 UFD1 SART3 PRMT1 TTC27 DYNC1I2 VCP
SRBD1 IGBP1 GSPT1 RRM1 PPAN WDR33 ATP6V1A CENPM PSMD2 SOD1 MARS1 EEF1A1 MCM7 CENPK POLR3A RPL10A RRN3 POLR1F SEC13 TSLIG1 NIFK CARS1 NAT10 EIF4A1 POLR2K
TIMM10 USP5 LTO1 RPSA TRMT112 UBE2M ISCU EIF3D CIAO2B CHMP2A TICRR LSM2 CDK1 PSMA7 PAFAH1B1 VARS1 SDHC RPL23A PGD ARF4 ALG2 DDX54 DTYMK PRPF8 NUTF2
POP5 NOP16 POLR3B FNTB RPS5 RPL26 ERVW-1 PSMB5 BRIX1 XRCC6 LIAS SSU72 MAT2A PKMYT1 HJURP MRPS25 LSM5 CDC45 POLRMT CLP1 POLR2H POLR2D GMPS ALDOA BUB3
VPS25 MCM2 WDR75 GTF2A2 GTF2E1 RPS4X AFG3L2 DAD1 MED20 PMPCA RPL22 COPS6 TUFM NEDD8 TCP1 TP53RK MRPS5 CCND1 SOD2 SRSF11 CDC23 PES1 MYC GINS1 EFTUD2
NUBP1 TUBA1B RBBP4 SMC5 TSR2 MCM3AP TAF6 NIP7 GINS2 NDUFA5 MCM5 RPS27A SNRPD2 LAS1L CTDP1 ARL2 LSM4 RPA2 MFAP1 SAE1 NUP155 UBE2D3 POLR2G CKAP5 CRNKL1
PAM16 CAPZB ANAPC1 MTG2 OGT CENPA DDX49 PSMC3 SUPT16H DLD NRDE2 CIT ELL INCENP SEC61G GGTLC2 TOP3A SNRPB GNB1L MRPS33 ICE1 NPLOC4 RPP38 THOC5 SNW1
CHEK1 TPR DDX18 HSCB MRPL10 KRTAP5-10 MARS2 MED11 DUT ELOB ADSL RBM14 XRN2 FPGS POLR2E MRPL45 SMC4 HEATR1 ISCA1 POLD2 FNTA SDHD ALG1L1P TOMM22 RPL4
EXOSC2 PDCD7 DDX47 GRPEL1 SACM1L BRF2 TEX10 EIF2B4 TIMM13 RBM17 LCE2A GUK1 DDX20 EXOSC4 THOC3 EIF2S3 PRIM1 TXNL4B DCLRE1B DDX41 RABL2A SUPT5H DBR1 NDOR1 GNL3
PSMB2 GPKOW UPF1 GEMIN8 WDR1 PSMD3 FARSB RPA1 TOP1 COQ4 LARS1 GOT2 RFC4 BUD23 CTCF DHX15 TERF1 GTF2B NDUFA13 UTP20 RNF20 RCL1 ANAPC10 POLR2L EIF2S2
MFN2 EIF3A PLGLB2 H2AC14 ENY2 RTCB CCNH DHX37 GINS4 TINF2 MRPL41 PNN NOP56 CAD PSMD12 RPL14 CDC123 MCM6 GMPPB PRPF38B PARS2 RBBP5 FIP1L1 UXT NAA20
WDR73 INTS9 COPA PHAX PHF5A TUBG1 TAF1C ZPR1 EIF4A3 PRAMEF5 COX6C PSMC6 TUT1 TXNL4A NCAPG CDC20 PRR13 COPE POLA2 RABGGTB U2AF1 WDHD1 GABPA HAUS4 HTATSF1
COPZ1 RPL27 EXOC3 TRNAU1AP FCF1 DYNLRB1 NEDD1 KARS1 MRPL17 WDR25 RPL38 HYPK FECH NUDT21 RANGAP1 XRCC2 TRAPPC2 PGAM4 MYBBP1A PELO RPL7L1 SNAPC2 EXOSC6 TOPBP1 RPS24
RPS9 GARS1 TELO2 ABCB7 TSG101 INTS2 OSGEP TIMELESS DONSON GTF2E2 NUP50 RPL18 XRCC5 TPX2 RFC2 DNM1L SF3A2 BCAS2 ATP6V1B2 PCBP1 LSG1 DPY30 SRSF1 POLR2I ATP5MG
PWP2 COG3 RPL12 SDE2 PSMB7 NDUFB7 ZBTB11 EIF3I CPOX TAF12 UMPS TRAPPC8 F8A3 UQCRFS1 CFAP298 LRPPRC RAMAC TRAPPC3 ELAC2 TIMM9 EIF4G1 CRCP PRPF3 POLR1C MRPL32
PABPC1 GLRX5 NDUFC2 MED31 U2AF2 RPLP2 AAMP EXOSC3 CMPK1 TTC1 RFC3 NUBP2 YKT6 ERCC2 CHAF1B ATF4 NDUFA3 CENPN HAUS1 RNPC3 TTC4 MRPL28 HDAC1 ANKLE2 CENPE
ZCCHC9 CDC5L POLR3H CSTF3 RHOQ CCT6A RRS1 NRF1 MVK IMP4 SPDL1 CHMP4B PNPT1 ATP6V1C1 NDUFS5 SLC34A2 KIF14 RNF113A MRPL36 CPSF2 HNRNPU DDOST PLRG1 GTF3C5 IFITM3
DIMT1 NOL9 MED30 HSD17B12 BYSL RPS6 NAPA COQ3 LCE1F XRCC3 NOL6 COXFA4 FARSA CINP GPN1 UTP4 ACTR2 POLD3 GEMIN6 HCFC1 MAD2L1BP RNGTT CHCHD4 NOPCHAP1 USP10
DDX10 RTEL1 CCT7 RIOK2 TUBB NDUFB9 CLNS1A TRMT5 PSMA5 PTPN23 KRR1 H2BC9 NCAPH2 COX7C EPRS1 EEF1B2 LIG1 729574 ZWINT MTBP RSL1D1 ATP5PB SLC25A26 TIMM44 MRPL39
MRPS27 NDUFB3 MRPS14 MEPCE CWC22 MCM4 RRM2 SYMPK ANAPC2 SUPT6H MED4 VPS16 MIS18BP1 PPA1 POLR3C PSMB4 AQR TXN WDR70 RBM19 DLST NOB1 COA5 NSA2 SNAPC5
ATP6V1E1 ANAPC4 MED14 EIF2B2 HIGD2A TFAM CCT3 VMA22 EWSR1 USPL1 CTNNBL1 WARS1 GEMIN2 PSMB6 NUCLEOLIN AHCY MRPS10 ACTR6 IBA57 RPLP0 NDUFS7 ZBTB35 ANLN ETF1 TRIM49D1
SNAPC3 YJU2 NOC2L NPM1 LTV1 POLE2 EXOSC9 PYURF BCCIP MRPL57 POLE NOL12 SSBP1 COX6B1 RPS13 TAF1 PRPF39 SMC6 TRAPPC1 GEMIN7 TRIAP1 RRP9 RPE DHX36 MTRF1L
FARS2 ATP6AP2 ARMC7 SDAD1 TFB1M MPHOSPH10 RPL35A SLU7 SNAPC1 BTBD7 MAD2L2 EIF3B EED NDRG3 MRTO4 UQCRC1 SAP18 NCAPD3 URI1 H2AB1 SNRNP70 SF3B1 DNAJC9 DHPS TARS1
PPP1CB RFK GRWD1 ORC1 ATP5PO H3C14 GTF3A KIDINS220 GGPS1 SF3A1 NDUFS1 PISD TAF10 RPP14 THAP1 ATP6V1H RPL28 CEBPZ METTL16 RPS18 PWP1 UPF2 SLC25A38 NUF2 RASA4
NDUFS2 TFIP11 DHX8 RBM22 GTF2A1 PSMA1 AATF DNAJA3 NOL8 ZNF217 MRPL46 TOMM40 TBCD FBXO5 POLR1E LETM1 MRPL38 PPIAL4G OPA1 RAE1 BOP1 NMD3 YAE1 MED28 ALG14
COG1 SNF8 ACIN1 CSNK2B WDR12 KCMF1 CDK11A PSMG3 TRAPPC5 PSMD1 NCAPH TTK EIF1 SMS ISCA2 STX18 TUBGCP3 MZT1 DCTN2 SDHB INTS8 PSMD4 USP37 DHFR2 KRTAP5-6
EIF3CL TRRAP PPP1R12A CRIPTO ELOC RBX1 TRIM37 MRPL55 CDC73 WDR82 WDR77 ARFRP1 TFRC RPF1 PRC1 TAF7 LDHA NUDC H2BC7 XPR1 UQCRC2 IL9R EXOSC8 MRPS18A EXOSC7
VPS35 TARDBP COX5B RINT1 UTP15 TPI1 DSCR4 PDPK1 NGDN MAX RPL35 HNRNPH1 TANGO6 PSMD6 GPS1 METTL17 CCNA2 GET3 MDM4 SYF2 TUBA1C CDC42 ELP1 MRPS22 NAA25
POP4 RRP12 RIOK1 NVL GTF3C4 CDC6 CHERP GINS3 H3-4 ORC4 UBA1 BNIP1 SINHCAF NHP2 HAUS6 KRTAP5-11 POLR3K EEF1G NUDT4 SNRNP27 ECSIT MED18 NOP10 WBP1 MRPS34
ATP5PF SAMM50 DDX27 MRPS35 CYCS GART U2SURP ADSS2 EIF2S1 RBM25 ISG20L2 DYNC1H1 BOLA3 ANAPC5 CENPW PFDN2 RARS1 UTP25 H2AC15 ALG11 KPNB1 PCBP2 COX5A COX17 AK4
GTF3C2 MRPS11 DEFB4B TRIP13 NDUFA9 TFB2M KRTAP4-11 DIS3 DUXA PNO1 ELP4 ATXN10 GEMIN5 SEM1 ACLY H2AC16 NUP133 RAD1 FAM32A GTF2H2C NDUFB4 MTG1 IPO11 UBB HAUS7
NDUFAF8 BMS1 USP36 NPAT NDUFA11 POLR1B ARMC5 DDX59 USP8 TMEM183A CXXC1 TNPO3 NKAP SNAP23 PSMD13 KRTAP5-1 TRUB2 EIF3M UROS RRP1 DAP3 CIRSR NUBPL PDSS1 ARCN1
GEMIN4 NAMPT SIN3A PDRG1 PELP1 RPP21 MRPS28 UBR4 MRPL43 MRPS30 GOLGA6A CTPS1 CACTIN HAUS5 SRRT EIF5 COPS8 DDB1 MRPL37 INTS4 AFG2A PGGT1B RPL22L1 RBMXL1 BUD31
MTHFD1 LUC7L3 SPCS3 MRPL44 PRMT5 PSMA4 DEXI UQCRQ NGRN PMF1 DNTTIP2 NDUFA8 NSUN4 TTI2 POLR3F CHMP6 DCTN3 DDX11 BRF1 YARS2 SSRP1 TOE1 COX20 NELFB POLR1G
COQ2 ZNF407 CDIN1 NSF ORC2 PIGY TRPM7 SCGB1C1 ZNG1A HMGA1 PSMD14 SGO1 BCS1L SRFBP1 PTPN11 CDK7 CCT4 NOL10 MRPS2 SETD1A FXN YPEL5 VCX2 PPIA HNRNPC
HARS1 MTREX WDR5 CUL3 MCL1 VPS29 DDX24 GET4 CMTR1 DHX16 TRAPPC11 NSMCE3 RABGGTA EXTL3 CCT5 H2BC13 RACK1 NDUFS8 UQCR10 TRAIP TMA16 GTF3C1 BRD8 LIMS4 PSMB1
NUP160 UBE2N STIL SRPRB COPS2 MCM3 MED17 SMC2 COG8 SMC1A MVD GTF2H1 HMGCR MRPL53 VPS18 EIF3C PCF11 CDCA8 DSN1 DDX3X TTF2 NDUFV1 GNL2 EIF3E CTAG1B
SLIRP NUP88 BTAF1 CDK12 UBE2C FKBP1A SKA2 NDUFA6 SPRTN ATP6V1D TIMM22 UBA2 TMEM242 DSCC1 POT1 EIF2B3 EXOSC5 RPS10 HINFP AFG2B DDX28 MRPL11 MRPL50 PRPF40A CDC37
UBE2S PPIL4 NABP2 DDX52 UTP6 CCDC59 CLSPN RNPS1 MTOR TSR1 HIRA URB1 RMI1 SCFD1 CENPC FDX2 CTR9 PDE12 MTFMT NUP85 VPS37A PRAC1 NUP205 GCSH MRPL18
ACR YWHAZ DNAJC17 SENP6 MT1HL1 POLR3E POP7 CSNK1A1 MED27 NUP98 RNF8 FDXR EIF3J PGK1 KRTAP9-4 NDUFA1 NT5DC1 H2BC4 THOC7 SNUPN DNMT1 SFPQ EBNA1BP2 SSX3 KRAS
ELP3 MRPS26 SRCAP UTP18 DDX6 SKA1 MRPL33 PGS1 PABPN1 UQCRH C9orf78 GNL3L LCE1C OTOP1 TUBGCP2 LCE1A DENR NELFCD AP1S2 ATP1A1 AIFM1 TAF13 GFM1 MIX23 NDUFB1
FANCM SNRPC HUWE1 IFNL2 PRPF6 TAF6L SRRM1 H3C13 RBMX2 DHX38 TEFM OSBP POMP GBF1 H2AJ NME6 SNRNP35 RING1 INTS7 ATP1B3 TLK2 INTS3 GTF3C3 ARL4A PTTG1
NUP214 RPTOR MTPAP NSL1 MASTL ATP6V0B INO80 DCTN5 MRPL20 CPSF1 KANSL2 SLBP MRPS24 TXNRD1 AIMP2 MED9 RBBP8 BRD4 DDX46 SRP68 SUZ12 UBAP1 RBM18 DMAC1 SYS1
PRR23D1 SF3B2 TBL3 GTPBP8 BACC1 MRPS23 LCE2C SCO2 CRCT1 RBBP6 IPO5 RPS19BP1 CNOT7 TIMMDC1 INO80B RPL26L1 RAB1B ATP6AP1 PPM1D MRE11 COX15 CDCA5 PTMA PIK3C3 MRPS6
ATP6V1G1 MYL12A CENATAC TMX2 NDUFAF6 TCP10L2 NOTCH2NLA ADH5 ELP2 BAK1 PSMC1 SBNO1 VCF2 H2AZ1 ABT1 KRTAP9-6 MRPS18C MUC20 ELP6 PREB RHEB KRTAP21-1 PYROXD1 MRPL22 TAF2
PMF1-BGLAP TMEM258 DNAJB6 RNF146 MRPL14 POTEJ POLG PA2G4 CEND1 DGCR8 WDR55 LIN52 NDUFAB1 NUTM2F IFNA21 MAGOH IDH3A URB2 HAUS3 PUM3 TUBGCP5 NUDCD3 DDX55 WARS2 VMP1
MRPL16 GADD45GIP1 TVP23C-CDRT4 RNF168 NAA38 RCN1 UQCRB LAGE3 MTAP NBAS SSX4 UBE2NL ILF2 KRTAP4-8 DNAJC8 WDR36 ING3 DNAJC11 RFC1 MICOS10 TWNK PSMD7 RPL37 PPP1R14B RNF4
RMP64 GAR1 MRPL19 SUGP1 ZNF492 SPATA31A3 KRT81 ATP5MGL LARS2 PIK3R4 CHAF1A QARS1 BUB1 SLC25A5 DDX1 CENPL ZC3H8 RTRAF NUMA1 ZNHIT3 DNAJC13 GATB DHODH NACA ZNF335
UBE2V1 TYRO3 PPIE NOP14 SUDS3 ALG10B SSB TRERF1 GTF2F2 QRSL1 H2BC6 MAP1LC3B KRABD4 TBCA COX7B BTF3 MED21 AGAP6 COG4 ERAL1 MCMBP TUBGCP6 LCE2D CPSF6 PSMC2
TRIM49 ATP5F1B COX4I1 LAMTOR3 TPTE IGLON5 NSMCE2 RBM39 NDUFS3 MMS22L MRPL3 SPDYE1 ZNF479 SPCS2 KNTC1 NELFA CYC1 DMAC2 CXCL2 SF3B4 SNAPC4 CDIPT ATP6V1F IDI1 UTP11
RMND1 HCN2 SDHAF2 RABL2B RPN2 RAB1A RFT1 LCE2B RGPD1 ESS2 RPEL1 DDX23 NDUFA10 CCT2 ALG1 PSMC4 RAD9A BRI3 NDC80 ORC5 TAF1A ATP2A2 GGTLC1 GPN3 RNMT
MED29 NOP9 ITPK1 NDUFB2 PM20D1 BCL2L1 ZNHIT1 MTIF2 EGR2 BRD2 RTN4IP1 TIMCC PRB4 SLC9B1 UROD SYT15

Screen: Cell-essential genes in OVK-18
Genes with a Scaled Bayesian Factor (BF) greater than 0 were identified as fitness genes (hits) for this cell line in this CRISPR screen. The modified BAGEL analysis computed gene-level BFs by the sgRNAs by averaging them instead of summing them. A 5% FDR threshold was used.
Cells: OVK-18 (Ovarian Cancer Cell Line)
Setup: Timecourse, 14 Days
Phenotype: cell proliferation
